# LJP006 MCF10A 3H-THZ-2-98-01-10

Organism: Homo sapiens
Source: Enrichr library LINCS L1000 Chem Pert
Set type: genes differentially expressed after treatment with a drug or compound
Resource: https://clue.io/

Up-regulated or higher (27):
TPM4, COL5A1, EIF2S3, SFRP4, LYPD1, PAEP, SPINK1, IFITM1, SST, EGR1, NOTCH3, LYPLA1, FBLN1, IFITM2, SAT1, CANX, CPD, HP, SLC39A6, PLAT, CPB1, KLK6, TNNT1, HPGD, EIF5A,
SPON1, COL3A1

Down-regulated or lower (43):
HSPA1A, ANPEP, TACC2, ETV1, PHACTR2, STK17A, MTSS1, ABAT, TCF7L2, AKAP13, PTGER4, CDKN1B, RUNX3, NREP, TIPARP, TARP, ARG2, KRT15, TGFBR3, ARID4B, PEG3, NFIL3, QKI, SOX11, RGS1,
P3H2, RBM34, NFIB, CPE, PAPSS2, PCP4, IKZF1, RTN1, AKAP7, COBL, DNAJB1, RAB29, SORBS2, RBPMS, EGFR, FZD7, TUBA1A, PLCB4
